BRD-K71935468_-666_MCF7_6.0_h_10.0_um
Homo sapiens, Harmonizome dataset LINCS L1000 CMAP Signatures of Differentially Expressed Genes for Small Molecules

Set type: small molecule perturbation
Association: gene-small molecule associations by differential expression of gene following small molecule perturbation
Measurement: gene expression by L1000 assay

Increased expression (73):
- 1060P11.3
- ANXA1 (annexin A1)
- ARHGEF2 (Rho/Rac guanine nucleotide exchange factor 2)
- ARMCX3 (armadillo repeat containing X-linked 3)
- ASNS (asparagine synthetase (glutamine-hydrolyzing))
- ATF3 (activating transcription factor 3)
- ATF4 (activating transcription factor 4)
- BHLHE40 (basic helix-loop-helix family member e40)
- BHLHE41 (basic helix-loop-helix family member e41)
- CDR2 (cerebellar degeneration related protein 2)
- CHAC1 (ChaC glutathione specific gamma-glutamylcyclotransferase 1)
- COL11A1 (collagen type XI alpha 1 chain)
- COL1A1 (collagen type I alpha 1 chain)
- CTH (cystathionine gamma-lyase)
- CXCL8 (C-X-C motif chemokine ligand 8)
- CYP1B1 (cytochrome P450 family 1 subfamily B member 1)
- DDIT3 (DNA damage inducible transcript 3)
- DDIT4 (DNA damage inducible transcript 4)
- DNAJB1 (DnaJ heat shock protein family (Hsp40) member B1)
- DNAJB9 (DnaJ heat shock protein family (Hsp40) member B9)
- DUSP5 (dual specificity phosphatase 5)
- ENPP1 (ectonucleotide pyrophosphatase/phosphodiesterase 1)
- FKBP14 (FKBP prolyl isomerase 14)
- FNDC3B (fibronectin type III domain containing 3B)
- FOLR1 (folate receptor alpha)
- G0S2 (G0/G1 switch 2)
- GARS1 (glycyl-tRNA synthetase 1)
- GAS1 (growth arrest specific 1)
- GFPT1 (glutamine--fructose-6-phosphate transaminase 1)
- GSN (gelsolin)
- HERPUD1 (homocysteine inducible ER protein with ubiquitin like domain 1)
- HMOX1 (heme oxygenase 1)
- HSPA13 (heat shock protein family A (Hsp70) member 13)
- HSPA1A (heat shock protein family A (Hsp70) member 1A)
- HSPA6 (heat shock protein family A (Hsp70) member 6)
- HSPH1 (heat shock protein family H (Hsp110) member 1)
- HYOU1 (hypoxia up-regulated 1)
- IARS1 (isoleucyl-tRNA synthetase 1)
- IER3 (immediate early response 3)
- IFI27 (interferon alpha inducible protein 27)
- IFRD1 (interferon related developmental regulator 1)
- JUN (Jun proto-oncogene, AP-1 transcription factor subunit)
- KCTD5 (potassium channel tetramerization domain containing 5)
- KLF4 (KLF transcription factor 4)
- KLF6 (KLF transcription factor 6)
- KRT23 (keratin 23)
- LCN2 (lipocalin 2)
- MARS1 (methionyl-tRNA synthetase 1)
- MBNL2 (muscleblind like splicing regulator 2)
- MYC (MYC proto-oncogene, bHLH transcription factor)
- NFIL3 (nuclear factor, interleukin 3 regulated)
- NNMT (nicotinamide N-methyltransferase)
- PCK2 (phosphoenolpyruvate carboxykinase 2, mitochondrial)
- PLAAT3 (phospholipase A and acyltransferase 3)
- PMP22 (peripheral myelin protein 22)
- PPP1R15A (protein phosphatase 1 regulatory subunit 15A)
- PSAT1 (phosphoserine aminotransferase 1)
- S100P (S100 calcium binding protein P)
- SAP30 (Sin3A associated protein 30)
- SERPINH1 (serpin family H member 1)
- SIK1 (salt inducible kinase 1)
- SLC1A4 (solute carrier family 1 member 4)
- SLC3A2 (solute carrier family 3 member 2)
- SOX9 (SRY-box transcription factor 9)
- TGFBI (transforming growth factor beta induced)
- TLE1 (TLE family member 1, transcriptional corepressor)
- TSC22D3 (TSC22 domain family member 3)
- WARS1 (tryptophanyl-tRNA synthetase 1)
- WFS1 (wolframin ER transmembrane glycoprotein)
- WIPI1 (WD repeat domain, phosphoinositide interacting 1)
- YARS1 (tyrosyl-tRNA synthetase 1)
- YKT6 (YKT6 vesicular SNARE protein)
- ZFAND5 (zinc finger AN1-type containing 5)

Decreased expression (41):
LPCAT1, TFPI, SESN1, BCHE, DDAH1, PODXL, SFTPB, SNN, ADH1C, OXA1L, RPL31, CXADR, MEIS2, NQO1, CA2, COL1A2, HLA-DQB1, KANK2, PTGER4, COL3A1, UQCR10, IDH1, ALCAM, ANKRD10, HMGN3,
CCL5, NTS, MECOM, MREG, GPM6A, PTGS1, RFC2, B3GNT1, ACTG2, AUTS2, CCNG1, NREP, LMO3, DPYD, SORL1, OXTR
